Organism: Mus musculus (genes given as human orthologs)
Source: Harmonizome dataset GEO Signatures of Differentially Expressed Genes for Gene Perturbations
Set type: gene perturbation
Association: gene-gene associations by differential expression of gene A following perturbation of gene B
Measurement: gene expression by microarray

Increased expression (224):
ABRAXAS1, ACMSD, ACOT2, ACSM3, ACTA1, AFF4, AGPAT2, AIRE, AK4, ALS2CL, ANGPTL2, ANKRD46, ANKUB1, ANO1, ARHGAP17, ARHGAP18, ARHGEF39, AS3MT, ASCL3, ASGR2, ATAD5, ATP5MC2, B3GALT2, BCL2L1, BCL6,
BLOC1S1, BPIFA3, C1QA, C1S, CAAP1, CALML5, CASP1, CBLN4, CD55, CD59, CD74, CD8B, CDH11, CDK19, CEACAM16, CFAP299, CHRM4, CHST4, CIAO3, CIT, CLDN6, CLIP4, COL27A1, COL6A1, COL6A5,
CORO1A, COX6B2, CPEB2, CST11, CTRL, CUEDC1, CXCL13, CXCR4, CYFIP1, CYP7A1, DAPP1, DDX39B, DDX4, DEGS1, DUSP1, EFNA5, EIF3D, EMP3, EPB42, ERICH5, FAIM2, FDX1, FEZ2, FGF1, FHL1,
FMOD, FOXD1, FUOM, GALNT12, GJB3, GJB5, GLRX3, GPM6A, GPN1, GPNMB, GPX1, GPX5, GREM2, HERPUD1, HLA-DMA, HYOU1, ID2, IKZF3, IL18, ITSN1, KLRC1, KRT14, KRT19, KRT8, LAG3,
LBP, LCN8, LCN9, LGALS2, LGR6, LPCAT2, LRRN4, LSG1, LYPD4, LYVE1, MACROH2A2, MAML1, MAU2, MEAF6, MEDAG, MGAT5B, MGP, MMP2, MOGAT2, MPZL2, MRAP, MS4A6A, MSN, MYH14, MYOD1,
NAALADL2, NFKBIL1, NIBAN3, NKAIN4, NME5, NPBWR1, NPHS2, NRAS, NRM, OCIAD1, OR5M8, OR6B2, OSBPL3, OSR1, OVOL2, OXT, PAK2, PAPPA, PBDC1, PKHD1L1, PLA2G2E, PLAC8, PLEKHO1, PNP, POFUT4,
POLR3A, POMP, PPP1R14A, PPP1R3D, PRPF3, PRPS1, PRR16, PTN, PTPN6, PTPRZ1, PYROXD2, RAI2, RANBP9, RBM12B, RGS5, RHEB, RIDA, RIIAD1, RMI1, RNASE9, RNASEH2B, RNASEH2C, RNF26, RNF5, RRP36,
RSPH14, RWDD2A, SCGB1A1, SCGB3A1, SEC23A, SFRP4, SLC16A12, SLC25A2, SLC43A3, SLC46A1, SLC5A7, SLPI, SOCS1, SPATA4, SPI1, SPP1, SSH3, SSPOP, STAT4, SULT1E1, SUMO1, TCEA2, TELO2, TMEM278, TMEM69,
TMEM97, TMPRSS2, TRAM2, TRAPPC6B, TRMT11, TSPAN8, TTC9, TUBB2A, TUBGCP3, UBD, UCP3, UPK1B, UPK3B, USP35, VPS4B, WFDC2, WNT3A, ZBED3, ZFPL1, ZNF14, ZNF442, ZNF449, ZNF559-ZNF177, ZNF672

Decreased expression (249):
ABCB5, ACBD7, ACCS, ACE2, ACTA2, ADAMTS10, ADAMTS19, ADH4, ADPRS, AGTR1, AICDA, AIDA, ALDH1L2, AMELY, APBA3, ARF4, ARHGAP19, ARMCX1, ATG4A, ATP13A4, ATP8A1, BCAR3, BCAS2, BCL2L14, BCL2L15,
BHLHE40, BIN1, BRAT1, BSDC1, C1D, CA2, CACNB4, CAMK2A, CCK, CD84, CDH7, CDK5R1, CDS1, CDYL, CENPF, CES5A, CHIC1, CHRNA2, CIMIP4, CISH, CLDN24, CLDN8, CLEC4M, CLK4, CNNM3,
CPM, CPN1, CPXM1, CST9L, CUTC, CWH43, CYP4A22, DAND5, DAPL1, DGKA, DNAH17, DNAJC21, DSC2, DSN1, DTNB, DUS1L, EDNRB, EMILIN1, ESRRG, EXD2, FAM117B, FAM171A1, FANK1, FAS, FAT4,
FBXO36, FBXO5, FPR1, FRA10AC1, FSD1, FUNDC1, GABRG3, GAS2, GATAD2B, GCA, GCNT3, GIGYF1, GLB1L3, GOLT1A, GPR50, GPR82, GSN, H6PD, HEBP2, HNRNPF, IFI30, IFIT1B, IGSF10, INPP4A, IQCE,
ISX, KCNC2, KCNJ2, KLHL4, LDB3, LIN9, LIPF, LONRF2, LRCH2, LRRC8D, LSM2, LSMEM1, MAGEB17, MAGI2, MDM4, MDN1, MEGF8, MEP1A, MKLN1, MMP19, MRPS7, MTMR4, MTNR1B, MTRF1, MTUS1,
MUC15, NAP1L3, NARS1, NEIL3, NETO2, NPY, NTHL1, NUDCD2, NUP98, NXF3, NXPE2, ODF1, OPN5, OR10H1, OR10V1, OR13A1, OR13D1, OR13G1, OR2AP1, OR4C45, OR51B2, OR5D18, OR5M11, OR7D4, ORMDL1,
P2RX1, P4HTM, PADI3, PATE2, PFAS, PFKFB4, PGF, PHF3, PHLPP2, PIGO, PIGT, POLM, PP2D1, PPTC7, PRSS3, PTCHD4, PTX3, QRSL1, RAD17, RANBP3L, RIBC2, RING1, RIOK1, RIT1, RLN1,
RNASE12, RNASE2, RNF144B, RP1, RSKR, RXFP1, SACK1D, SAMD3, SAMTOR, SATL1, SCN8A, SCRN2, SEC13, SERPINA12, SFRP5, SGSM3, SHISA7, SIPA1L1, SLC10A1, SLC1A2, SLC25A32, SLC28A1, SLC29A3, SLC38A4, SLC40A1,
SLC45A1, SMARCA4, SNCA, SNX13, SPG7, SPINK8, SST, ST7L, STC1, STK10, SUDS3, SYT14, TAAR1, TAB2, TAPBPL, TAS2R3, TAS2R4, TBC1D13, TBC1D22A, TBL2, TLR6, TMEM179, TMEM210, TMEM52B, TMEM71,
TMX2, TNC, TNFRSF18, TRAK2, TRDN, TREM1, TRIM56, TSHB, TSPAN7, TUT1, UGT2B10, USF3, USP45, VPS13A, WEE2, WRNIP1, XAB2, YES1, YPEL5, ZCCHC4, ZDHHC18, ZNF521, ZNF664, ZNF791

Gene set: SFRP5_KO_GDS4988_27_mouse_gonadal white adipose tissue HFD
Study: GDS4988
Link: http://www.ncbi.nlm.nih.gov/geo/query/acc.cgi?acc=GDS4988
